Gene list: LJP006 PC3 24H-geldanamycin-1.11
Species: Homo sapiens
Database: Enrichr library LINCS L1000 Chem Pert
Set type: genes differentially expressed after treatment with a drug or compound
Resource: https://clue.io/

Up-regulated or higher (58):
- ADCY9 (adenylate cyclase 9)
- AFF1 (ALF transcription elongation factor 1)
- AGTR1 (angiotensin II receptor type 1)
- ALDH1A2 (aldehyde dehydrogenase 1 family member A2)
- ANGPT1 (angiopoietin 1)
- AUTS2 (activator of transcription and developmental regulator AUTS2)
- BAG3 (BAG cochaperone 3)
- BCL2 (BCL2 apoptosis regulator)
- CCNB1IP1 (cyclin B1 interacting protein 1)
- CDK7 (cyclin dependent kinase 7)
- CREB3L2 (cAMP responsive element binding protein 3 like 2)
- CRIM1 (cysteine rich transmembrane BMP regulator 1)
- CRYAB (crystallin alpha B)
- DAB2 (DAB adaptor protein 2)
- DDIT4 (DNA damage inducible transcript 4)
- DNAJB1 (DnaJ heat shock protein family (Hsp40) member B1)
- EFEMP1 (EGF-like fibulin extracellular matrix protein 1)
- FAM171A1 (family with sequence similarity 171 member A1)
- GABARAPL1 (GABA type A receptor associated protein like 1)
- GARRE1 (granule associated Rac and RHOG effector 1)
- GLUL (glutamate-ammonia ligase)
- GZMB (granzyme B)
- H2BC21 (H2B clustered histone 21)
- HBD (hemoglobin subunit delta)
- HERPUD1 (homocysteine inducible ER protein with ubiquitin like domain 1)
- HSPA5 (heat shock protein family A (Hsp70) member 5)
- HSPA8 (heat shock protein family A (Hsp70) member 8)
- HSPH1 (heat shock protein family H (Hsp110) member 1)
- IGHMBP2 (immunoglobulin mu DNA binding protein 2)
- ITM2A (integral membrane protein 2A)
- KRT15 (keratin 15)
- LBH (LBH regulator of Wnt signaling pathway)
- LGALS8 (galectin 8)
- LITAF (lipopolysaccharide induced TNF factor)
- LYN (LYN proto-oncogene, Src family tyrosine kinase)
- MET (MET proto-oncogene, receptor tyrosine kinase)
- MTUS1 (microtubule associated scaffold protein 1)
- NFAT5 (nuclear factor of activated T cells 5)
- PDE4D (phosphodiesterase 4D)
- PIK3R1 (phosphoinositide-3-kinase regulatory subunit 1)
- PLAGL1 (PLAG1 like zinc finger 1)
- PPP2R2A (protein phosphatase 2 regulatory subunit Balpha)
- PRF1 (perforin 1)
- PTPRC (protein tyrosine phosphatase receptor type C)
- RAPGEF2 (Rap guanine nucleotide exchange factor 2)
- RELN (reelin)
- RREB1 (ras responsive element binding protein 1)
- SCGB1D2 (secretoglobin family 1D member 2)
- SCGB2A2 (secretoglobin family 2A member 2)
- SERPINH1 (serpin family H member 1)
- SLC11A2 (solute carrier family 11 member 2)
- SLC2A3 (solute carrier family 2 member 3)
- SLC39A14 (solute carrier family 39 member 14)
- STC2 (stanniocalcin 2)
- STOM (stomatin)
- TGFBR2 (transforming growth factor beta receptor 2)
- TGFBR3 (transforming growth factor beta receptor 3)
- UCHL1 (ubiquitin C-terminal hydrolase L1)

Down-regulated or lower (72):
- ACD (ACD shelterin complex subunit and telomerase recruitment factor)
- ADD3 (adducin 3)
- AEBP1 (AE binding protein 1)
- AKAP12 (A-kinase anchoring protein 12)
- AKR1B10 (aldo-keto reductase family 1 member B10)
- ALDH1A3 (aldehyde dehydrogenase 1 family member A3)
- AURKB (aurora kinase B)
- BNIP3 (BCL2 interacting protein 3)
- CD47 (CD47 molecule)
- CDC45 (cell division cycle 45)
- CDC7 (cell division cycle 7)
- CDKN1A (cyclin dependent kinase inhibitor 1A)
- CEP15 (centrosomal protein 15)
- CHN1 (chimerin 1)
- CKLF (chemokine like factor)
- CLGN (calmegin)
- COL10A1 (collagen type X alpha 1 chain)
- CSTA (cystatin A)
- CTBP2 (C-terminal binding protein 2)
- DDB2 (damage specific DNA binding protein 2)
- ETV1 (ETS variant transcription factor 1)
- FABP4 (fatty acid binding protein 4)
- FXYD6 (FXYD domain containing ion transport regulator 6)
- G6PD (glucose-6-phosphate dehydrogenase)
- GATM (glycine amidinotransferase)
- GGCT (gamma-glutamylcyclotransferase)
- GINS2 (GINS complex subunit 2)
- GSTA1 (glutathione S-transferase alpha 1)
- GSTA4 (glutathione S-transferase alpha 4)
- H1-0 (H1.0 linker histone)
- HES1 (hes family bHLH transcription factor 1)
- HMGA2 (high mobility group AT-hook 2)
- ID1 (inhibitor of DNA binding 1)
- IDI1 (isopentenyl-diphosphate delta isomerase 1)
- IL13RA2 (interleukin 13 receptor subunit alpha 2)
- IL1B (interleukin 1 beta)
- INSIG1 (insulin induced gene 1)
- ISG15 (ISG15 ubiquitin like modifier)
- MAGEA12 (MAGE family member A12)
- MAGEA3 (MAGE family member A3)
- MAGEA6 (MAGE family member A6)
- MCM6 (minichromosome maintenance complex component 6)
- MCM7 (minichromosome maintenance complex component 7)
- MFAP2 (microfibril associated protein 2)
- MMD (monocyte to macrophage differentiation associated)
- MMP1 (matrix metallopeptidase 1)
- MMP7 (matrix metallopeptidase 7)
- NREP (neuronal regeneration related protein)
- PBX1 (PBX homeobox 1)
- PLCB3 (phospholipase C beta 3)
- POLD4 (DNA polymerase delta 4, accessory subunit)
- PRIM1 (DNA primase subunit 1)
- PRSS2 (serine protease 2)
- PXMP2 (peroxisomal membrane protein 2)
- RFC2 (replication factor C subunit 2)
- RNASEH2A (ribonuclease H2 subunit A)
- S100A2 (S100 calcium binding protein A2)
- SERPINB2 (serpin family B member 2)
- SERPINE2 (serpin family E member 2)
- SFN (stratifin)
- SNAI2 (snail family transcriptional repressor 2)
- SPINK1 (serine peptidase inhibitor Kazal type 1)
- SQLE (squalene epoxidase)
- STK10 (serine/threonine kinase 10)
- TCFL5 (transcription factor like 5)
- TMEM158 (transmembrane protein 158)
- TMEM45A (transmembrane protein 45A)
- TP53I3 (tumor protein p53 inducible protein 3)
- TSPAN7 (tetraspanin 7)
- TUBA1A (tubulin alpha 1a)
- TUBB2A (tubulin beta 2A class IIa)
- TUBB4B (tubulin beta 4B class IVb)
